Organism: Mus musculus
Source: Enrichr library RummaGEO DrugPerturbations 2025
Set type: genes differentially expressed after treatment with a drug or compound
Resource: https://rummageo.com/

Up-regulated or higher (12):
Alkbh1, Ccnt1, Ddx21, Fam53c, Fzd4, Hsf2, Kdm6b, Rapgef1, Rbm3, Scml4, Usp51, ZNF282

Down-regulated or lower (61):
- Trh (thyrotropin releasing hormone)
- Ca2 (carbonic anhydrase 2)
- C1qa (complement component 1, q subcomponent, alpha polypeptide)
- Lamtor4 (late endosomal/lysosomal adaptor, MAPK and MTOR activator 4)
- Gpr37 (G protein-coupled receptor 37)
- Pacs2 (phosphofurin acidic cluster sorting protein 2)
- Tmem98 (transmembrane protein 98)
- Ugt8a (UDP galactosyltransferase 8A)
- Gpr143 (G protein-coupled receptor 143)
- Olig1 (oligodendrocyte transcription factor 1)
- Ephx2 (epoxide hydrolase 2, cytoplasmic)
- Ghitm (growth hormone inducible transmembrane protein)
- Clasp2 (CLIP associating protein 2)
- Gng11 (guanine nucleotide binding protein (G protein), gamma 11)
- Padi2 (peptidyl arginine deiminase, type II)
- Olfml3 (olfactomedin-like 3)
- Serf2 (small EDRK-rich factor 2)
- Csf1r (colony stimulating factor 1 receptor)
- Tpp1 (tripeptidyl peptidase I)
- Emp2 (epithelial membrane protein 2)
- Qdpr (quinoid dihydropteridine reductase)
- Gatm (glycine amidinotransferase (L-arginine:glycine amidinotransferase))
- Tmem278 (transmembrane protein 278)
- Dennd5a (DENN domain containing 5A)
- Akr1e1 (aldo-keto reductase family 1, member E1)
- Ndufa1 (NADH:ubiquinone oxidoreductase subunit A1)
- Itgb4 (integrin beta 4)
- Map10 (microtubule-associated protein 10)
- Enpp2 (ectonucleotide pyrophosphatase/phosphodiesterase 2)
- Bcs1l (BCS1 homolog, ubiquinol-cytochrome c reductase complex chaperone)
- Cdc42ep1 (CDC42 effector protein 1)
- Insc (INSC spindle orientation adaptor protein)
- Ugp2 (UDP-glucose pyrophosphorylase 2)
- Gjb1 (gap junction protein, beta 1)
- Emcn (endomucin)
- Prr18 (proline rich 18)
- Fcrl2 (Fc receptor like 2)
- Desi1 (desumoylating isopeptidase 1)
- Creld1 (cysteine-rich with EGF-like domains 1)
- Khdrbs1 (KH domain containing, RNA binding, signal transduction associated 1)
- Selplg (selectin, platelet (p-selectin) ligand)
- Chmp5 (charged multivesicular body protein 5)
- Cryab (crystallin, alpha B)
- Itgb5 (integrin beta 5)
- Gjc2 (gap junction protein, gamma 2)
- Ctsz (cathepsin Z)
- Cd82 (CD82 antigen)
- Rpe65 (retinal pigment epithelium 65)
- Tmem119 (transmembrane protein 119)
- Micall1 (microtubule associated monooxygenase, calponin and LIM domain containing -like 1)
- Tomm40l (translocase of outer mitochondrial membrane 40-like)
- Hexa (hexosaminidase A)
- Plp1 (proteolipid protein (myelin) 1)
- Ndufaf2 (NADH:ubiquinone oxidoreductase complex assembly factor 2)
- Dapk3 (death-associated protein kinase 3)
- Mag (myelin-associated glycoprotein)
- Itm2a (integral membrane protein 2A)
- Unc5b (unc-5 netrin receptor B)
- Dnlz (DNL-type zinc finger)
- Litaf (LPS-induced TN factor)
- Hsp90b1 (heat shock protein 90, beta (Grp94), member 1)

Gene set: GSE229978 4 V 8 MORPHINE MOUSE
Study: GSE229978
